Organism: Homo sapiens
Source: CM4AI KOLF21J CRISPRi Gene Perturbation Atlas, Harmonizome

Up-regulated genes (242):
GPR26, ESPNL, ERFL, HSPB2, RRP12, IRX5, INSM1, SLC22A16, NQO2, FRG2C, RSRC2, ATP10A, CNTNAP2, PLEKHS1, PATE2, OR5V1, CYP4F12, MISP, SNRPF, C6orf58, DUXB, SPACDR, KCNA6, GLIPR1L1, NANOS3,
DPRX, ATP5PD, SIGLEC7, GPR68, LEP, ABCG5, ABCA13, GPR150, GARIN4, AMN, TAS1R1, NPAS4, HSF4, KCNF1, LCN1, SLC17A8, TRRAP, MIGA2, OR5P3, PML, ADGB, HABP2, GTF2A1L, IL16, DGCR6,
ATP5PO, PIP4K2A, CYP2E1, PCDHGB3, CCDC17, LIMS2, KLK5, SRSF3, LCN2, RERGL, TMEM175, PODN, GSTO1, GRM6, AKR7L, CACNA2D1, RNF185, GLOD5, SPDYC, ASIP, SNX11, TCN1, CD69, USP26, CD48,
TAF7L, CSNK2B, EGFL7, RASA4B, PRELP, WFDC13, PLPP6, SPMAP1, ARHGAP21, TGM3, ATOH1, GABRG1, LOXL1, PRR18, KAT2B, ANKRD33, OR52E8, CLVS2, ZSCAN1, STAG3, HS6ST3, PMCH, DAW1, ETHE1, OPRK1,
MIA, ZNF44, MUSK, TMEM150B, HMGB4, ALX4, UCK1, PTH1R, COX4I2, CABP7, LHFPL3, SIX2, PDE12, KLK6, KY, PROP1, OR13A1, NKX3-2, IFITM5, SERF1A, ZPBP, DPEP2, CCN5, PLXNB1, CPB1,
ABCA8, CCND3, VPS45, ANKRD55, MAGEB2, C11orf98, VSX1, ANGPTL5, TCP11, ITPKA, LRRC73, GJC2, ICAM2, MORC1, GTF3C5, PGPEP1, TMEM167A, AQP10, LACTBL1, PPP1R18, PLSCR1, LIMA1, GSTZ1, GPT, PKDREJ,
CYP21A2, SPATA25, DNAH8, ZNF787, S100P, EEF1E1, HPGD, CIMAP1A, TGM4, PRSS55, UBXN2B, FBXO40, RSPH10B, COL28A1, PPP6C, ISOC1, DMTN, CLRN1, LRRC38, C1orf35, KCNA2, SLC10A6, NCR3, MAGEA2, IRF5,
LOC728743, RTL5, MAP3K7CL, NHLRC4, MRPS10, RTN4RL1, TACR2, KLHDC8A, ANKRD34A, SPIC, TCEAL9, PBX2, OTX1, MS4A4E, GYS2, GFI1, GALNT5, SH2D7, PXMP2, KASH5, ZNF492, RXFP1, ANGPTL7, PCDHB4, STRIT1,
LRRN4, CERKL, ASGR2, SPOCK2, AKR1B15, CDKN2A, CLDN5, NCOR2, HRH4, NPPC, PPEF2, SMTN, TEKT2, NPIPA3, TOGARAM2, GH1, PBK, CPO, CFAP52, ZNF488, ANP32E, MFAP5, RMND1, AGTR1, IL10RA,
SSTR3, TM4SF1, FITM1, TNN, JAML, CFAP99, RNASE9, KIAA1755, CNTN6, ZNF611, PITHD1, NLRP7, IGF2BP3, NLRP1, NCF4, ADH1A, LRRC46

Silenced gene: SLC22A17
